# MK-5108

Organism: Homo sapiens
Source: Enrichr library LINCS L1000 Chem Pert Consensus Sigs
Set type: genes differentially expressed after treatment with a drug or compound
Resource: https://maayanlab.cloud/sigcom-lincs/#/Download

Up-regulated or higher (243):
RRP1B, NACC2, ANXA3, CENPE, TFF1, HNRNPM, MFSD12, NOP2, TENT5A, ZYX, TACC3, HSPA5, FXYD5, PIK3R1, GTSE1, PAK1, IGFBP6, TPSB2, CDC25B, ECT2, KIF23, ACTN1, LEF1, ALDH3B2, HOXB6,
BIRC5, TRIP13, TPTE, BUB1B, MT1G, COTL1, GBP2, DROSHA, PSMD1, ITK, TGFBR2, PSRC1, SPDL1, MT2A, MAGEA12, CENPF, DNAJC7, MKNK2, LAMA4, IRAK1, GPRC5A, MTIF2, RERE, SCRIB, HIC2,
HMG20B, FYB1, FKBP4, NMI, TPSAB1, KIF14, CXCL9, TAOK3, DNAJC2, ITGA5, DBF4, PEX11A, TIGAR, CP, DNAJA3, TRAPPC3, ACTN4, NLRP2, CBX1, AURKA, TNFAIP2, MKI67, PNMA8A, POLG2, SCUBE2,
CCR7, NT5E, PHKG2, FLNA, EIF5B, BIRC3, IGFBP4, GZMK, IRS2, PHKA1, NOTCH2, BRCC3, EFHD2, CCDC86, IGSF3, CDKN1A, ADCY1, POSTN, U2AF1, IDE, EPB41L2, GPR171, LAMB1, RARRES1, RBM34,
KPNB1, LPXN, CXCL10, TTK, S100A12, SRPX, JMJD6, KYNU, BUB1, RTCA, CTNND2, IGF2BP3, SELL, SAP30, JADE1, SORD, PTGS2, POLR3G, PADI2, BORA, DLD, ARL4A, BST2, DLGAP5, NEK2,
CRYBG1, MAGEA3, HOXB7, FADD, TSPAN4, PLAAT4, NELL2, KIF20A, PBK, ZC3H4, RAD23B, SPAG5, MICALL1, PRAME, UBE2S, MICAL2, NOP56, STC1, ITGA6, MAGEA6, MAVS, BASP1, MT1F, WT1, PDGFC,
NDC80, KIF4A, HK2, TRIM14, LAMP1, PSMD12, APBB2, MYB, CDA, SORL1, SSX1, EIF3B, ODC1, PLXNB2, HMMR, GPM6B, CAV1, NCAPG, MAGEA4, MT1HL1, ARNT2, IKZF1, HNRNPA2B1, GLDC, FOSL1,
SLCO1B3, FOXM1, GATAD2A, ASPM, KPNA2, LTF, KIF18B, ESF1, CA2, PRC1, SLC39A6, CPSF6, CCNB1, PTX3, P2RY13, CEP55, LAP3, KPNA4, MT1E, KIF18A, KANK2, SHCBP1, IL7R, NCKAP1L, HSP90AA1,
ALDH1A3, SLC7A5, CAV2, PDAP1, TFAP2C, CUL1, PRKCA, TAP2, ZMYND8, TPX2, MTF2, MT1X, C2CD5, HIRA, PFKP, CHEK1, MYBL1, SCGB2A2, CCNB2, YKT6, KRT17, SLC39A8, JARID2, DEPDC1, FUS,
UTP14A, LAMC1, SFRP1, STEAP3, MAP4K4, NPL, GBP1, MT1H, LMO4, EHBP1, KRT15, EBNA1BP2, NBPF10, CDC20, APOBEC3B, KCTD9, PSMD4, LMNB1

Down-regulated or lower (246):
ACOT9, ACSL5, ACVR1, ADGRF5, ADGRG2, ADGRG6, ADIRF, AGT, AHCY, AKR1A1, AKR1B10, AKR1C1, AKR1C2, ALDH1A1, ALDH2, ALDH3A2, AMIGO2, ANG, ANXA4, ANXA5, APLP1, AQP1, AQP3, ARF4, ARMCX1,
ARPP19, ASPN, ASS1, BAALC, BCL11A, BET1, BEX3, BEX4, BIN1, CD52, CDKN1C, CGRRF1, CHAC1, CHMP5, CHRNA3, CLDN10, CLDND1, CLEC3B, CLINT1, CNIH1, COBLL1, COL3A1, COLEC11, COX7A1, COX7A2L,
COX7B, COXFA4, COXFA4L2, CRBN, CRIP1, CRIP2, CRYL1, CTSH, CXCL14, CYB5A, CYP27A1, CYTL1, DAD1, DCN, DEFB1, DEPP1, DLK1, DMAC2L, DNAJB9, DOK5, DPP4, EEF1B2, EIF1AY, EIF3L, ENPP4,
EPHX1, ERG28, ERGIC3, FABP3, FABP4, FIS1, FKBP1B, FRMD4B, FRZB, GADD45G, GAPDH, GLS, GNAI1, GNAS, GNPDA1, GOLT1B, GPX1, GSAP, GSTA1, GUCY1A1, GUCY1B1, GULP1, HADH, HDAC5, HERPUD1,
HLA-B, HLA-DQA1, HLA-DRA, HMOX1, HOPX, HPGD, HSPA2, ICAM2, ID4, IDH2, IFI6, IFITM1, IFNGR1, IFT25, IFT27, IL1R1, INSIG1, IRF6, ITM2C, KCNE4, KCNS3, KDELR3, KDM5D, KRT13, KRT6A,
LACTB2, LAMP2, LAMP5, LIPA, LMBRD1, LUM, LY96, LYRM4, LYZ, LZTFL1, MAGEH1, MAGT1, MAP7, MAT2B, MBP, MGP, MGST3, MMP1, MMP10, MORC4, MOSPD1, MOXD1, MPZL2, MSMO1, MUC5AC,
MYL12A, MYLK, NDFIP1, NDN, NDUFB1, NDUFB5, NDUFB6, NOP53, NPC2, NPTX2, P4HA1, PAMR1, PDGFRA, PECR, PEG3, PERP, PEX2, PFDN5, PHYH, PPP1R3C, PRDX4, PRRG1, PTPRD, QPCT, RABAC1,
RAPGEF5, RARRES2, RCAN2, RGCC, RGS5, RNASE1, RNF5, RPA3, RPL35A, RPS25, RPS4Y1, RPS5, RPS8, RRAGD, S100A8, SAR1B, SCRG1, SEC31A, SELENOP, SELENOW, SERF2, SLC1A1, SLC25A6, SLC2A10, SLC47A1,
SMPDL3A, SPON2, SPP1, SPRR3, SPRY1, SQLE, SSR4, SST, ST3GAL5, STMN2, SYNGR2, TBX3, TCEAL1, TCEAL9, TCIM, THBS1, THBS2, TIMP3, TM7SF2, TMED7, TMEM14A, TMEM14B, TMEM165, TMEM45A, TMEM59,
TMSB15A, TRAM1, TSPAN6, TUBB2A, TXNDC15, TXNDC9, TXNIP, UBL5, UXT, VAMP8, VCAM1, VKORC1, WASHC4, WIPI1, WLS, YIF1A, YIPF5, YPEL5, ZNF365, ZNF410, ZSCAN18
